Organism: Homo sapiens
Source: Harmonizome dataset LINCS L1000 CMAP Chemical Perturbation Consensus Signatures
Set type: small molecule perturbation
Association: gene-small molecule associations by differential expression of gene following small molecule perturbation
Measurement: gene expression by L1000 assay

Increased expression (1):
INSIG1

Gene list: berbamine
An isoquinoline that has formula C37H40N2O6. (Chemical Entities of Biological Interest Ontology, CHEBI_3063)
